Organism: Mus musculus
Source: Enrichr library Microbe Perturbations from GEO
Set type: genes differentially expressed after infection
Resource: http://www.ncbi.nlm.nih.gov/geo/

Up-regulated or higher (291):
Cnih4, Hnrnpab, Stx7, Flnb, Sec11a, Cstb, Cfd, Hmgcs1, Actg1, Mat2a, Mrpl51, Tpm4, Sec61b, Rps18-ps6, Anxa1, Wfdc2, Nme1, Esd, Sprr1a, Rcn1, Aebp2, Ccng1, Ctsh, Tmed9, Gm11847,
Rpl8, Ndufv2, Ubc, Fam162a, Vcp, LOC630855, Clu, Ppa1, Osmr, Ptger4, Tma7, Krt23, Tspan8, Rtraf, Ets2, Ly6d, Gng5, Prr13, Krt8, Psma6, Kpna2, Ldha, Atp5mc3, Timm23, Tmbim1,
Hint1, Nhsl3, Reg3g, GM19420, Prkab1, Ly6a, Cggbp1, Ccz1, Dynll1, Rpn1, Cltc, Sumo1, Vapa, Rab11a, Rpl13a, Rpl23, Atp13a1, Hcar2, Prmt2, Rpl39, Anxa3, Ankfy1, Tkt, Hspa5, Gpx1,
Ctnnb1, Dgat2, Ifitm3, Smim14, Rps17, Ezr, Cnih1, Tnfaip2, Ier3, Trim27, Hif1a, Prss22, Polr2l, Hmgn1, Actb, Prdx1, Gm13363, Psmc2, LOC100504949, Taldo1, Noazfp, Arln, Lyz2, Krt18, Morf4l2,
Gm9790, Hopx, Snrpe, Grn, Tuba4a, Rps20, Wsb2, Elovl1, Cxcl2, Tuba1b, Ctnna1, Myh9, Atp5mf, Akr1b1, Etfb, Mylk, Tspan13, Elovl5, Hspa1b, Pgd, GM3601, Rnf7, Rpl31-ps12, Dsp, Ndufa2,
Ivl, Il1b, Ptp4a2, Rpl31-ps17, Plat, Sdhb, Cycs, Rpl11, Gsdmc, Pabpc1, Cyc1, Atf3, Lamp2, Pigf, Tmsb4x, Plet1, Rplp1, Micos10, Gsta4, Idh1, Laptm4b, H2az1, LOC100044627, Actn4, Dnajb1,
H2-Aa, Slc2a1, Basp1, Shisa5, Zfand5, Fabp5, Hspa1a, Trim25, Tpt1, Lad1, H2-T23, Actr3, Lilrb4a, Mgat4b, Pttg1ip, Hspa4, Cd24a, Fos, Ero1a, Atf4, Rpl36a, Rexo2, Tpm2, Ndufb9, Sra1,
Blcap, Cfl1, Nme2, Arpc2, C1qbp, Psma3, Trim11, Rpl26, Arpc3, Xbp1, Cdcp1, Egr1, S100a6, LOC100045848, Mdh2, Cdkn2b, Cdkn1a, Tjp2, Saa3, Phlda1, Cox6b1, Kxd1, Stx12, Cttn, Hacd2,
B2m, Krt15, Ugt2b34, Ran, Ndufs8, Fxyd3, Mrfap1, Acta2, Dstn, Clic1, Myd88, Ctss, Vmp1, Psmb6, Egln3, Eif1, Gm6788, Atp6v0c, Tdg, Cxcl1, Ndufb7, Il33, Rnase4, Aprt, Lgals3,
Nucb2, Akr1b8, Anxa2, Ptma, Sf3b4, Krt5, Rps28, Rps23, Cct5, Arpc5l, Hspa8, Pgam1, Hacd3, Mal, Ndufa13, Arf6, Srgn, Pgk1, H3f3b, Osgin1, Pom121, Ddx39a, Pdpn, Uqcr11, P4hb,
Slc38a2, Ndrg1, Sprr2f, Cdk2ap1, Sertad1, Cndp2, Ptpn1, Cd14, Psmb5, Tuba1c, Vdac2, Ywhab, Cd300lf, Rps8, Phlda3, Rps27a, Hp, Psme2, Ctsc, Gars1, Gsto1, Tnfrsf12a, Ubald2, Rpl7a, Krt7,
Cntd1, Gm7536, Dnajc8, Krt19, Dnaja1, Eef1g, Anapc13, Nfkbia, Cldn7, Impdh2, Rbbp7, Nupr1, Cdh1, Lyz1, Atp5me, Ei24

Down-regulated or lower (309):
Morf4l1-ps1 Acaa1b Acer2 Acot1 Adh1 Adh5 Adipor2 Aimp1 Akr1a1 Alad Aldh6a1 Anapc5 Ankrd46 Ap1b1 Asah1 Atp5pf Atp6v0e Atp6v1d Atp6v1f Atxn10 Bbox1 BC094435 Brk1 Bscl2 Caml
Cbx3 Ccdc6 Cela1 Chchd2 Chmp2a Chmp4b Chmp5 Chordc1 Cldn8 Clk1 Clta Cnbp Cnpy2 Col1a2 Col3a1 Col6a1 Cox4i1 Cox6a1 Cox7a2l Cst3 Ctsd Ctse Cyb5a Cyp4f15 Gatd3a
Dap Ddx1 Dhx15 Dhx40 Dusp16 Ech1 Edf1 Eef1a1 Eef1b2 Eef2 Eif3e Eif3f Eif3i Eif4a2 Eif4g2 Elovl6 Emid1 Ermp1 F2r Fam174b Fdx1 Fmo5 Fnta Fth1 Ftl1
G3bp2 G6pdx Gcsh Gdi2 Glod4 Gltp Gm10268 Gm10335 Gm10709 Gm12191 Gm12481 Gm12508 Gm13430 Gm16136 Gm16409 Ubb-ps Gm2897 Gm5805 Gm8225 Gng11 Gns Golga5 Gpam Gpt Gsn
Gstm1 Gstm3 Gstm4 Hadh Hadhb Hexa Higd2a Hip1r Hmgn3 Hnrnpa2b1 Hpgd Hsd17b12 Hsd17b2 Hsdl2 Hspd1 Htatip2 Ift140 Igsf5 Itm2a Itm2b Itm2c Kctd2 Krt20 Lamp1 Ldhb
LOC100048552 LOC100503721 LOC100505088 Luc7l3 Matr3 Med30 Meg3 Mettl27 Mgst1 Mgst2 Mien1 Mmp2 Morf4l1 Mrps26 Mt1 Mt2 Myl12a Myl12b Mylip Naca Naxd Nckap1 Ndufa1 Ndufs6 Ndufs7
Ndufv3 Neat1 Nek3 Nfe2l2 Nfs1 Ngdn Nlk Nme7 Npc2 Npm1 Nptn Nrarp Osbpl2 Park7 Parm1 Pcbd2 Pcca Pdcd4 Pdha1 Pdzk1ip1 Pebp1 Peg3 Perp Pfn2 Pgrmc1
Pigh Gpi1 Pip4p2 Plin2 Pparg Ppia Prdx5 Prpsap1 Psenen Ptprf Qdpr Rab15 Rab27b Rack1 Rbx1 Rgs5 Rnaset2a Romo1 Rpl10 Rpl10a Rpl13 Rpl14 Rpl15 Rpl17-ps10 Rpl17-ps9
Rpl18 Rpl19 Rpl21 Rpl23a Rpl24 Rpl27 Rpl27a Rpl28 Rpl3 Rpl31 Rpl34 Rpl36 Rpl37a Rpl4 Rpl41 Rpl6 Rplp0 Rps10 Rps11 Rps12 Rps13 Rps14 Rps15 Rps16-ps2 Rps2
Rps21 Rps24 Rps26 Rps27rt Rps29 Rps3 Rps3a1 Rps5 Rps6 Rps6-ps4 Rps7 Rtn4 S100a1 Sar1b Sash1 Scarb2 Scnn1g Scp2 Scube2 Selenop Selenot Sesn3 Sh3gl2 Sin3b Slc25a3
Slc25a36 Slc25a39 Slc44a2 Smarcd2 Snrpd2 Snx17 Snx3 Sod1 Sprr2a1 Sprr2a2 Sptssb Srebf1 Srp14 Srsf5 Ssbp1 Stmn1 Syap1 Sypl1 Sytl2 Tbca Tceal9 Tcl1b3 Tcta Tm9sf2 Tmbim6
Tmem109 Tmem123 Tmem45b Tmem98 Tmprss2 Tmx2 Tomm20 Tprg1l Trappc2l Trp53bp1 Tspan6 Ttr Tuba1a Ubxn1 Ubxn6 Ugdh Ugt1a10 Upk1a Upk2 Upk3a Upk3b Uqcrb Use1 Vps26a Vps4b
Wdr45b Wfdc15b Yif1a Ypel5 Ywhaq Zdhhc14 Zmat2 Zmpste24 Zranb2

Gene set: Escherichia coli_mouse_bladder urothelium_GDS2977_microbe:75
Study: GDS2977
